CPC013 MCF7 6H-BRD-K66359319-10.0
Homo sapiens, Enrichr library LINCS L1000 Chem Pert

Set type: genes differentially expressed after treatment with a drug or compound
Resource: https://clue.io/

Up-regulated or higher (60):
ZNF335, PSG1, PTPRC, INO80B, OTOF, PRPF18, RPUSD2, CUL4B, UBR7, KDM4A, FOXM1, NR4A1, KCNF1, H2BC8, THAP12, RPS6KB1, ITGA4, CXCR4, ZXDC, PRKX, HNF4A, CPD, OSBPL7, P2RY2, TAPBPL,
HSPG2, PRR5, PPP6R1, ZXDB, NPAS2, COCH, PGAM1, FGA, CDC42EP4, ULK2, ELAC2, ARID4B, ALOX5AP, CYP1A2, CTNNAL1, AHR, KCNJ12, DNM1L, CDK10, CPNE6, CXCR5, SNHG20, MPP3, HAVCR1, MMP1,
IGF1R, ZWINT, PRR14, CEP85, SYT11, NUDT7, C1orf115, MVB12B, INF2, COMMD8

Down-regulated or lower (61):
CASP3 HCG4B VPS28 HSBP1 PSMC6 ELK4 HLTF TIMELESS ABCF3 GPX1 EHMT1 CASP10 DRD1 DROSHA RETREG2 ARPP19 CCDC22 COL8A1 EGR4 RALGDS CD164 NALF2 GULP1 PLEKHJ1 RAB27A
EPHA7 DOCK6 HLF BASP1 BRCA2 ASGR2 AAK1 DSP AMIGO2 RNH1 B9D2 ZNF821 DOK4 SIRT5 ADGRB1 HNRNPH2 ARHGAP25 FDFT1 EXO5 APOC4 PRB1 LYRM1 ATAD2 TBPL1 ITGAE
DHRS2 PYGL CASP2 DNAJC4 ADSL PVRIG CXCR3 DPYD DNASE2 ZNF862 BAHD1
